Organism: Homo sapiens
Source: Enrichr library Diabetes Perturbations GEO 2022
Set type: genes differentially expressed in disease samples or models against controls
Resource: https://appyters.maayanlab.cloud/#/Gene_Expression_T2D_Signatures

Down-regulated or lower (227):
CNTN2, GRIA1, GAD1, TAGLN3, PRRT2, RIMKLB, DIRAS2, SLC6A15, MMP24, RPH3A, NSG1, CCDC190, EPHA8, SLITRK3, GFAP, PGBD5, NPTX1, CABP7, CBLN3, ADAMTS18, FAIM2, TFF2, KIF5C, PNLIP, ADCY8,
CELA2A, CACNA2D2, TMEM130, BCL2L15, ZIC2, SLC6A11, AMER3, TRNP1, INPP5J, AMER2, CPA1, SEBOX, CDH7, TYRO3, RIMKLA, CEL, SLC8A2, BEX2, TMEM169, NME5, GRM2, SYCN, BCAN, NMNAT2, SHANK2,
GPRIN1, GRIN1, SCN8A, DPF1, SCN9A, WNK3, CALN1, DOCK3, ALDOC, HES3, RIMS2, FAM131B, SYT2, RNASE1, EN2, NEUROD2, OGDHL, KCNT1, MAPK10, TRANK1, SSTR3, FAT2, UNCX, REC8, MYBPC3,
CNPY1, KRT75, UNC79, NDRG4, PCP2, SHANK1, TMEM63C, SYT1, RASGRF1, SYN1, TUBB3, CALB2, PCDHAC2, PNLIPRP1, PRDM8, GABRB3, SLC4A10, ACTL6B, BARHL1, PLD5, STMN3, SLC7A14, SHCBP1L, SCRN1, TMEM145,
GABRB2, ADGRB2, KCNB2, SYT4, UGT2A1, SV2A, SNCB, CELA3B, MYT1, CLEC2L, SLC38A5, RNF112, SPTBN2, CPLX2, SLC6A1, CTNNA3, ST8SIA3, LCAT, GPR62, CPB1, GRM4, CPA2, SLC45A1, CHN2, PRSS2,
FGF12, SLC6A5, LENEP, LINGO3, RNF208, TUBB4A, GABBR2, UNC5D, PCNX2, CPLX1, RIMS1, SNAP91, CACNA1F, PCDHGA3, SEZ6L2, LDOC1, ACOD1, PRR18, STK32A, KCNC3, TTC9B, CBLN1, CASKIN1, SLC27A5, AIFM3,
KNDC1, BEND6, FOXJ1, DPYSL5, CALB1, HS3ST4, AQP6, ATP2B2, NDST3, SNPH, RGS8, UGT1A8, KLHL32, SNAP25, OMG, PLCH2, KCNJ9, ASTN2, SH3GL2, PPP1R17, BSN, LRFN5, BEX1, CRMP1, GRIN2C,
KCNC1, PLEKHD1, AKAIN1, BTBD17, IL1RAPL1, CLPS, DLG2, SPHKAP, ONECUT3, DGKG, BRINP3, APBA2, FBXO41, ADGRB1, ABCC8, CTRB1, ADD2, NPAS3, SV2B, CRHR1, RAB15, CNNM1, CDH18, TMEM151B, PLEKHG4,
GNG4, GRM1, NRIP3, MYCBPAP, BNIPL, PPP2R2C, ZIC5, PHYHIP, KCNIP1, ZGLP1, KIF1A, UNC13C, CSDC2, EFCAB12, ZIC1, GSG1L, ST18, SLC17A7, CYP46A1, SCRT1, SLC29A4, REM2, TMEM240, CNTNAP4, GABRA6,
RBFOX3, CAPN11

Gene list: GSE149468 Fasting-12Hrs Mm SubcutWAT
Study: GSE149468
